# CPC020 VCAP 24H-aminolevulinic acid-10.0

Organism: Homo sapiens
Source: Enrichr library LINCS L1000 Chem Pert
Set type: genes differentially expressed after treatment with a drug or compound
Resource: https://clue.io/

Up-regulated or higher (52):
AMDHD2 RBPMS GLRX5 EZH1 ZWINT ZWILCH ATF7IP CAPZB FAM184A ADCYAP1 HEXA APOE DOCK6 MFSD1 DPM2 IFNA2 HDGFL3 ALOX5AP CYP2R1 UBE2J1 CHEK1 CCNA2 GPR161 COPS7B ZNF451
ATRX NOTCH1 DGKE NTRK2 BAIAP2 CLCN7 CD84 DHX9 RASGRF1 EPN2 BBS10 CCDC144A PLS1 ME2 DNMT3L CEBPD CCL18 FBXO11 CIB2 ADH5 TRAPPC6A HSD17B6 JPT2 CFH ZXDC
PROM1 ARID5B

Down-regulated or lower (113):
- PIP4K2B (phosphatidylinositol-5-phosphate 4-kinase type 2 beta)
- GNA11 (G protein subunit alpha 11)
- KIFBP (kinesin family binding protein)
- GABRR2 (gamma-aminobutyric acid type A receptor subunit rho2)
- CACNG2 (calcium voltage-gated channel auxiliary subunit gamma 2)
- GFI1B (growth factor independent 1B transcriptional repressor)
- SHB (SH2 domain containing adaptor protein B)
- NR4A2 (nuclear receptor subfamily 4 group A member 2)
- CCNC (cyclin C)
- FRAT2 (FRAT regulator of Wnt signaling pathway 2)
- HNRNPC (heterogeneous nuclear ribonucleoprotein C)
- ATP6V0A1 (ATPase H+ transporting V0 subunit a1)
- CNOT4 (CCR4-NOT transcription complex subunit 4)
- STAT5B (signal transducer and activator of transcription 5B)
- ARHGAP26 (Rho GTPase activating protein 26)
- COX5B (cytochrome c oxidase subunit 5B)
- DPY19L2P2 (DPY19L2 pseudogene 2)
- ATP6V1D (ATPase H+ transporting V1 subunit D)
- APPBP2 (amyloid beta precursor protein binding protein 2)
- C7 (complement C7)
- DBN1 (drebrin 1)
- COL5A1 (collagen type V alpha 1 chain)
- APRT (adenine phosphoribosyltransferase)
- REEP4 (receptor accessory protein 4)
- ARL1 (ARF like GTPase 1)
- COBLL1 (cordon-bleu WH2 repeat protein like 1)
- AKT1 (AKT serine/threonine kinase 1)
- GK (glycerol kinase)
- NPEPL1 (aminopeptidase like 1)
- TNIP1 (TNFAIP3 interacting protein 1)
- CHD9 (chromodomain helicase DNA binding protein 9)
- AP1S1 (adaptor related protein complex 1 subunit sigma 1)
- CDC16 (cell division cycle 16)
- ARAP3 (ArfGAP with RhoGAP domain, ankyrin repeat and PH domain 3)
- PAFAH1B3 (platelet activating factor acetylhydrolase 1b catalytic subunit 3)
- ARMC8 (armadillo repeat containing 8)
- EFCAB14 (EF-hand calcium binding domain 14)
- TPD52L2 (TPD52 like 2)
- AEBP1 (AE binding protein 1)
- CLCA1 (chloride channel accessory 1)
- APAF1 (apoptotic peptidase activating factor 1)
- TSLIG2 (tRNA splicing ligase complex subunit 2)
- DEGS1 (delta 4-desaturase, sphingolipid 1)
- ADGRA2 (adhesion G protein-coupled receptor A2)
- ARSD (arylsulfatase D)
- H2AC4 (H2A clustered histone 4)
- TIMM17B (translocase of inner mitochondrial membrane 17B)
- ABHD2 (abhydrolase domain containing 2, acylglycerol lipase)
- NALF2 (NALCN channel auxiliary factor 2)
- FXYD7 (FXYD domain containing ion transport regulator 7)
- PLXNB2 (plexin B2)
- SMNDC1 (survival motor neuron domain containing 1)
- EED (embryonic ectoderm development)
- CRYBB1 (crystallin beta B1)
- AMH (anti-Mullerian hormone)
- PKLR (pyruvate kinase L/R)
- CCDC33 (coiled-coil domain containing 33)
- CRISP3 (cysteine rich secretory protein 3)
- CRK (CRK proto-oncogene, adaptor protein)
- FOLH1 (folate hydrolase 1)
- RPA1 (replication protein A1)
- CHIC2 (cysteine rich hydrophobic domain 2)
- HLA-DRA (major histocompatibility complex, class II, DR alpha)
- TRAPPC13 (trafficking protein particle complex subunit 13)
- DENR (density regulated re-initiation and release factor)
- CLK4 (CDC like kinase 4)
- GABRG2 (gamma-aminobutyric acid type A receptor subunit gamma2)
- ATP8B2 (ATPase phospholipid transporting 8B2)
- CD3E (CD3 epsilon subunit of T-cell receptor complex)
- CABIN1 (calcineurin binding protein 1)
- DUSP3 (dual specificity phosphatase 3)
- GMIP (GEM interacting protein)
- LAGE3 (L antigen family member 3)
- H2AC8 (H2A clustered histone 8)
- HPCA (hippocalcin)
- GPX7 (glutathione peroxidase 7)
- COL4A6 (collagen type IV alpha 6 chain)
- GUCY1A2 (guanylate cyclase 1 soluble subunit alpha 2)
- KIF14 (kinesin family member 14)
- GATA3 (GATA binding protein 3)
- IKBKE (inhibitor of nuclear factor kappa B kinase subunit epsilon)
- ADSS2 (adenylosuccinate synthase 2)
- CDKN2D (cyclin dependent kinase inhibitor 2D)
- IL1B (interleukin 1 beta)
- RPL39L (ribosomal protein L39 like)
- MTNR1B (melatonin receptor 1B)
- GDF2 (growth differentiation factor 2)
- ADGRE3 (adhesion G protein-coupled receptor E3)
- BCL6 (BCL6 transcription repressor)
- CES3 (carboxylesterase 3)
- AMD1 (adenosylmethionine decarboxylase 1)
- MYL9 (myosin light chain 9)
- KNOP1 (lysine rich nucleolar protein 1)
- RREB1 (ras responsive element binding protein 1)
- HTR3A (5-hydroxytryptamine receptor 3A)
- CCDC40 (coiled-coil domain 40 molecular ruler complex subunit)
- ARL4A (ARF like GTPase 4A)
- ANKRD2 (ankyrin repeat domain 2)
- TGFBR2 (transforming growth factor beta receptor 2)
- SPTAN1 (spectrin alpha, non-erythrocytic 1)
- CD47 (CD47 molecule)
- ACTB (actin beta)
- COA1 (cytochrome c oxidase assembly factor 1)
- BCAR3 (BCAR3 adaptor protein, NSP family member)
- PTPRC (protein tyrosine phosphatase receptor type C)
- ADAM5 (ADAM metallopeptidase domain 5 (pseudogene))
- FUBP1 (far upstream element binding protein 1)
- GPATCH3 (G-patch domain containing 3)
- PSMG1 (proteasome assembly chaperone 1)
- ATP5MJ (ATP synthase membrane subunit j)
- ASNS (asparagine synthetase (glutamine-hydrolyzing))
- DCAKD (dephospho-CoA kinase domain containing)
- ANKRD36BP2 (ankyrin repeat domain 36B pseudogene 2)
